Organism: Homo sapiens
Source: Harmonizome dataset Tahoe Therapeutics Tahoe 100M Perturbation Atlas
Set type: drug perturbation
Association: gene-drug perturbation associations by differential expression of gene following drug perturbation
Measurement: gene expression by RNA-seq

Increased expression (100):
BIRC3, RIGI, NAMPT, PLOD2, IGFBP3, GBE1, HIVEP2, HNRNPU, TXNIP, PCLO, IFIH1, DDX60, TXNRD1, IMMP2L, CEP250, P4HA1, ABL2, ZNF292, IL6ST, PPP1R12A, INTS6, BHLHE40, HNRNPC, HDAC9, H1-0,
ADM, KLF10, KTN1, RSAD2, ERRFI1, IFIT3, TSC22D2, EZR, TRIP11, PDE4D, ZC3H6, TRIO, ERO1A, HOMER1, BTG1, SOD2, SLC2A3, WSB1, ARRDC3, NOCT, DERA, WTAP, NR4A3, VTI1A, HNRNPH1,
FRMD6, HNRNPA2B1, CEP295, FNIP1, IFIT2, PGK1, EPB41L2, RSF1, STAT3, ATF4, RPL23, AHI1, TNFAIP3, PKM, CCDC122, EGLN1, HMMR, ANXA5, POLR2A, PHC3, AHR, IFIT1, MED13, MAP4K4, SBNO2,
ARHGAP26, WWC2, VPS13C, FOXO3, FAM53C, CREBBP, RNGTT, SYNCRIP, PRKAR1A, DYNLL1, SP100, ATG10, BNIP3, CRIM1, LCOR, STAT1, DYNLRB1, FAM162A, GPRC5A, UBR3, RSPH3, EXT1, NSRP1, BIRC2, ABCA5

Decreased expression (100):
GAPDH VIM TMSB10 FNDC3B CD44 PTMA EGR1 UACA POTEF TAF1D MACF1 TRPC4AP MAP1B CNOT2 AGAP1 LRRFIP1 SERPINE2 FLNB KCNMA1 DNER TBC1D8 HMGA2 TPT1 BIRC6 SMURF2
BASP1 PRR16 CALM1 AKAP13 WAC SEMA3C NALCN PHLDB2 PDE8A APBB2 PPP1R15A PALM2AKAP2 ANKRD28 B2M TM4SF1 THSD4 ASAP1 PITPNC1 NAV2 TANC2 JUN ZBTB20 UBE2E2 AKAP12 ASH1L
FBXL7 SPAG9 PYGL PBX3 CHD4 GNAS ATM UTRN KIAA1328 PRKCA CBFA2T2 CDH4 FMNL2 GGNBP2 SRGAP1 MBNL1 FMN1 DST GOLGA2 TOM1L2 SERPINE1 ITCH ARHGEF28 GPC6 MTHFD1L
PABPC1 NAP1L1 RBM39 ATXN1 EFNA5 NKTR FTH1 UBE2H TTC3 NDRG1 HSP90B1 CFH SLC25A37 IGF2 ATP2B1 MATR3 CUL3 S100A6 PAN3 LMO7 GSK3B MAPKAP1 UGCG ANXA2 IGF2BP3

Gene set: Homoharringtonine_SW 1271
Homoharringtonine perturbation in SW 1271 cell line (Tahoe Therapeutics)
